Gene set: PPP3CA
Species: Homo sapiens
Database: Harmonizome dataset LINCS L1000 CMAP CRISPR Knockout Consensus Signatures
Description: protein phosphatase 3, catalytic subunit, alpha isozyme.  (NCBI Entrez Gene Database, 5530)
Link: https://ncbi.nlm.nih.gov/gene/5530
Set type: gene perturbation
Association: gene-gene associations by differential expression of gene A following perturbation of gene B
Measurement: gene expression by L1000 assay

Increased expression (250):
TPD52L1 ADO SPRR1B SERPINE2 ALCAM CEACAM6 LRP4 GPX2 KRT6A PCDH9 CEACAM5 CALML3 AMACR SPRR3 FGFR3 PRKCA CARMIL1 GJA1 SPRR1A OLFM4 FERMT1 CSTA GCA VSNL1 SNCA
AUTS2 KRT6B HEPH TSPAN8 SFN TYRP1 CDH17 SPRR2B PI3 SELL PEBP1 MAP7 LY6D TPD52 TARP DNAJA3 ADGRG6 S100A7 BMP4 MALL PTCH1 CRYBG1 CSGALNACT1 RAD23B KRT13
ERAP2 SYT1 IL2RG HSPD1 SLC16A1 CST7 SPINT2 AOC1 NRN1 IGFBP6 DSG3 IGFBP2 EPHB2 SORD CHPT1 MMP12 DPEP1 SERPINB3 IVNS1ABP ID4 SMAGP SLC16A4 PDIA3 KANK1 LEF1
FEM1C KRT5 NOTCH2 SPINK5 CPA3 S100A12 ACE2 GPM6B ALDH5A1 NEBL SERPINB4 PKP1 SIRT3 SPOCK1 TACSTD2 COQ8A RHOH TP63 AK4 UCHL1 DSC2 NDNF DNAJC7 RAB25 CNOT4
FGFBP1 SDC1 IGLL1 USH1C HBB DNTT FAM171A1 SERPINI1 RCAN1 IFITM1 BASP1 HSPA2 LTBP1 FAR2 PRKCQ ZBTB18 CCNF GPA33 GALNT12 REG3A MYB SET TSPAN5 SERINC5 GPM6A
CA12 AQP1 RBBP4 MARCHF8 SLC15A2 SELENBP1 DSG1 TRAPPC3 KAT7 TBX3 ALDH3A1 CYP2B6 NOX1 PTHLH DHCR24 CRELD2 S100A2 CDC42EP4 MME CASP2 DLST BCL2L14 UNC13B KRT1 NTRK2
XPO7 ATP8A1 EIF1AY CAPRIN1 AHNAK NDRG1 NTS CTSK PIP5K1B TENT5C TNC ATP10B TMEM158 AKAP7 AQP3 DKK1 PRF1 CLCN3 RMND1 ACSM3 SULT1C2 SLC6A8 PAN2 BHLHE41 SLC27A2
CD3E SFTPC PKP3 LANCL1 DEFA6 CBX1 RNF128 PRKDC KIF5C IVL HS3ST1 CAPN3 ECPAS GREB1 SERPINB5 EPHB3 EIF5 ADD3 BTN3A2 LAMP3 SPINK4 IFI27 SULT1B1 CLCA1 BLMH
JAK2 KLK13 LTA4H NKX3-1 TUBB2A PYGB FAM184A R3HDM2 RSAD1 MXI1 NUCKS1 TRIM29 SCEL BMP7 PMEL HMGCS1 XPO1 KCNN4 PRR5L SLC35A5 HEATR1 RNASET2 STT3A TMPRSS11D TRIM16
CELSR1 C6orf62 ANXA6 CHIT1 CST1 PDK1 DKK3 TRIB2 GLDC GNAQ RNF43 COBLL1 SLC5A6 CPS1 FBXL4 TRIM38 CPOX YLPM1 GLO1 CUL4B SLC4A4 GNAI1 EIF4B RUBCNL PRKCH

Decreased expression (248):
WDR7, CHAC1, ASPN, HSPB1, PEG10, CCL20, SCGB2A1, RTN2, KRT7, AKR1C2, DCN, UCP2, GNAS, FABP4, POSTN, PEG3, CXCL9, CP, CD36, PRKAR2B, MIR22HG, ASS1, NXN, ASNS, TGFB1,
SERPINF1, MFAP5, ADIPOQ, CCL2, SGCE, CCN2, TNNT1, SERPING1, MUC16, GNG11, CILP, C3, LUM, MT1M, EVI2A, AKAP8, POLR2D, EGR1, ZNF91, SNAI2, PDZD2, CHIC2, MT1E, COL3A1, CCNE1,
NNMT, DHRS2, CD14, GPX3, CCL19, SST, H1-2, TAGLN, AZGP1, RGS16, PLIN1, EMX2, HOXB2, PDGFD, SPRY1, ADAMTS5, G0S2, CFB, RFTN1, TIMP3, SLPI, SCGB1D2, QPRT, ADGRF5, PYCARD,
FTH1, VPS4B, THBS2, HAMP, HNMT, MT1F, SSR4, CIAO2B, VNN1, SPRED2, TBC1D8, RUFY2, MAGEA3, AKR1C1, AURKB, TMEM126B, COL15A1, TXNL1, SOD2, IL32, GMFG, PDGFRL, TNNI2, ZFPM2, LTF,
SPRY4, MAP3K7CL, TAX1BP3, NUPR1, SCG5, CPM, RTL8C, GCHFR, GADD45A, TIMP2, ADGRL4, ELF4, CHGA, SLC43A3, CCNA2, TCEAL9, EXOSC4, C1QA, CEL, PODXL, SNAP23, PCK1, GOT1, NARS1, SLC38A1,
SNRPB, EGR3, CXCL10, KRT19, SCNN1A, MMP2, MS4A6A, TMPRSS4, MGLL, LY96, MAGEA12, TXNL4A, AMPH, STXBP2, CPB1, PLCXD1, LRRC17, DCLK1, HSPA6, SERPINA5, SYNE3, CD163, PLAT, CLEC2B, SSBP2,
NUAK1, SAMD4A, KRT23, ZNF331, THBS4, MEIS1, ZNF415, LCP1, ATF3, PALMD, COL6A2, PAFAH1B1, SMAD7, NPTX2, OBSL1, SDC2, CHI3L1, ADH1B, NUDT9, TMSB15A, RGS5, GOLGA8A, LY6H, ACSL1, DOCK4,
DEF8, STK10, HOXB6, TNS3, SGCG, SLC66A2, APOB, VTCN1, REC8, UBE2E3, GPX1, IL6, C1orf54, ADAMDEC1, DPT, CRY1, PDE4A, RND3, PDE2A, PDLIM3, ST6GAL1, PDGFRA, SS18L2, NIT1, SERPINA1,
SH2B3, INHBE, CENPT, REEP1, ESR1, FGG, SCAND1, YTHDF1, TRAPPC2L, APOC1, PPP1R1A, USP36, GLRX, CRIP1, AKR1B1, DYNLL1, RCAN2, NPR1, HDAC9, DCX, NDUFB8, FILIP1L, DEPP1, RAP2C, TNNC2,
FGF14, MXRA5, BAD, SMARCD3, IRAK3, DDA1, HSPA1A, GABRP, RPL10, ASRGL1, SULT1A1, DLK1, VASP, DDX39A, INAVA, RPS27L, TPM4, TMEM165, ATP2B2, OSBPL1A, ALG5, ANGPT2, HLA-DQA1
